# Dorsal Striatum Bipolar Disorder GSE80336 1

Organism: Homo sapiens
Source: Enrichr library RNAseq Automatic GEO Signatures Human
Set type: genes differentially expressed between conditions of a GEO RNA-seq study

Up-regulated or higher (250):
IGFL2 CD163 SLC9A7P1 PKD2L2 GJD4 ZNF765 CR1 UBE2F-SCLY AC007256.5 EFCAB13 SLCO4C1 WNT5A IKBIP ANGPT2 ZNF766 CTC-344H19.6 IL18 IGSF6 MACC1 PAPOLB IGSF22 CCDC81 CFB SLC1A5 PCDHA10
C1QA AGMAT PTGDR MS4A7 ALDH1B1 TMEM255A EFCAB12 HSD3BP5 TRIM52 RP11-465B22.3 PIM1 BTN2A3P ZNF273 TLR8 RAF1 LRRC37B RP11-495P10.10 PIK3AP1 C1S CCDC149 PANK2 SPATA13 RSPH9 KCTD9P1 WNT8A
C1QC KCNMB3 RUNX1 ADGRE2 S100A6 HGF IHO1 NPIPB15 MC1R SLC22A4 POLQ OVCH1 THUMPD3 ESYT3 IP6K2 TVP23CP2 LRRC57 MYD88 ESPL1 GPR82 SPDYA CFAP90 RP11-16E23.4 ALDH7A1P1 NRG1
CDK12 RP11-198M15.1 BMS1P17 SLCO4A1 DNAJC9 ARHGAP9 MKRN2OS ZNF101P2 SCGB2B2 SQOR ZNF571 CD37 GNB4 HLA-DRB1 SERPINA3 GBP2 BRCA2 CTD-2331H12.5 LAT2 SIRT4 MYO7A TMPRSS4 S100A8 SLC5A3 FANCI
USP6 TRAM2 SCGB3A2 BPIFB1 C1R PLSCR1 C7 PCDHB14 ANKRD22 PKHD1L1 CFI ZNF90P1 S100A9 FKBP7 KLC3 CCL2 IL17RB NFKBIZ ULBP1 CHI3L1 RCC1 SLC36A1 BTN3A3 ZNF442 DRAM1
ANGPTL3 NCK2 SIRAL2 FAM153B IGF1R MS4A6A HMOX1 TRIM16 FCGR1A RP11-27I1.4 SLAMF8 PSTPIP2 AC002400.1 FXYD3 GLRX DENND3 ARL17B OSMR IL10RB ACSM6 FCGR3A L1TD1 APOL6 SERPINA1 FAM110C
RP11-447H19.3 CUBN HACD4 PDCD6IPP2 MTCO1P28 ICAM1 ARL11 LECT2 MPZL2 RP11-73E6.2 MGAM RP11-452D12.1 ITGA2B ADGRE1 MAPKAPK5 MTHFD2 PDZD9 FAAHP1 AC125232.1 CASP4 RP11-61L23.2 ACP3 ADTRP AP000769.1 KIAA0040
GOLGA2P5 NUDT6 FCGBP HLA-DQB1 SAXO2 CTSS C2orf15 CA13 CLEC2B BCL2L13 PYGL RAC1P7 KCTD9 RP11-889L3.1 C2 ALDOB FCGR2A FAM153CP TLR2 SPAG5 NUPR1 CCDC69 CFAP97D1 LCN15 RPS3AP22
RAB42 LAMB1 SLC2A5 RHOF CLEC4E OSTCP1 FCHSD1 IFITM2 KLB ZNF559-ZNF177 FAM13A SDHAF2 PDK1 FPR1 LRRC39 F13A1 BCL6 GPR160 FAM153A MISO1 ABCA17P DNA2 PLEKHA1 HAMP C1QB
RAD54L TCAF2 CH17-5A7.1 STEAP4 NIM1K GTF3C1 HELLS ZNF812P TYW5 DSE CLIC2 CHEK1 JAK3 NLRC5 UFD1 PRORY MRPS6 PLAAT4 CCT8P1 CD93 LEKR1 MYC PMFBP1 RP11-474D14.2 DDX19B

Down-regulated or lower (250):
NCAN, HTRA1, SNHG28, COL17A1, RGS5, NUCB2, GPR62, TCEAL5, ADHFE1, DGKK, EFS, C1orf50, CH17-296N19.1, SMOC2, ELOF1, NDUFB2, RP11-728K20.1, PCCB, MASP1, FBXO9, SGK2, PTPN11, ANP32E, TLCD1, PXMP2,
EPHA3, SRSF2, RP11-449H3.3, SDC4, UACA, ZC4H2, MMD2, CTXND1, IFI6, TMEM229A, IL17RD, HES4, SAP18, RP11-1280N14.3, ALKBH6, METRN, LDHB, MIR9-1HG, ADRB1, GCSH, TTYH1, GPCPD1, SLC25A13, AZIN2, FKBP2,
OAF, SAP130, IGSF1, CASQ2, ATAT1, SH3RF1, LHFPL1, CCDC12, PHLPP1, KDM3B, HSD17B8, UBAP2, PEDS1-UBE2V1, SELPLG, CYP7B1, HES6, SCD, PMF1-BGLAP, ZFP91-CNTF, SPAG7, IFT43, ZKSCAN1, TOMM40L, PDCL3, TRAPPC1,
ERLIN2, NAP1L4, MESD, TPPP3, IDH2, CA14, CD38, SKIDA1, EXTL3, MYH15, FHL5, HSPBP1, TRAPPC4, ZSWIM5, PAQR8, ADAMTS8, SLC4A4, SCARB2, PCBP4, NT5E, SPATA2L, VAPB, ZNF827, SEPTIN4, TRIL,
HMGN2, POLE4, GEMIN8, ZFYVE16, ACO2, UTRN, DNAJB5, ROR1, GABBR1, TFCP2, SLC25A11, ZC3H13, SSPN, SNRNP25, GRM3, DTX4, DIPK1C, SMKR1, TET1, RERGL, ETNPPL, LBH, MRPS18A, PECR, FHIP1B,
SHISA4, NET1, CARNS1, STAC, TMEM125, TRIB1, PPP1R14A, APCDD1, C1orf54, SLITRK2, ANP32A, PPDPF, NDRG2, AL135787.1, PYCR2, GPATCH3, P2RY1, KCNH8, PLD4, PSMB10, S100B, TYMS, NRP2, FECH, SPRED1,
WIF1, ROBO1, ZDHHC9, SERINC5, CASTOR1, RP11-166B2.1, HSD17B12, CDC16, EGR1, SLC49A4, ACTG1, ABCG2, CRLF1, APBB2, RBMXL1, THRAP3, GOLGA1, DIO2, SLC20A2, ETV3, MED14, IGFN1, SLC15A2, IGF2, ELMO2,
KAT6B, NKAIN4, EDN3, PGAP2, MMP28, THEM6, RNF214, ACTA2, ATP5ME, C3orf52, PIPOX, DARS1, BCKDHB, POU3F1, S100A16, PLPP3, KANK4, IFI44L, SNCG, POLR2G, PKIB, PPP1R35, ERF, PRADC1, GCSHP5,
ROGDI, CZIB, ACSL6, CBLN1, RPH3A, ZNF536, NAXD, HMGN1, ETV1, PRKRIP1, MYL9, RETSAT, ETNK2, MYOM1, ASH2L, ZMYND11, FRZB, ATP6V0E2, ATOSB, HEY2, SEMA3G, NLGN3, WSB1, FHL1, POTEH,
FIBP, MXRA5, APOC1, ECHS1, HES5, CMTM5, PTN, INF2, RBP1, NTM, TLCD5, MCAM, AC006116.27, ITGAX, CIRBP, WNT7A, USP17L22, COL9A3, ALDH9A1, URB2, LYSMD4, TRAPPC2B, ACVR1, SLC6A13, MYH11

Study: GSE80336
